# GPR162

Organism: Homo sapiens
Source: Harmonizome dataset CM4AI KOLF21J CRISPRi Gene Perturbation Atlas
Set type: gene perturbation
Association: gene-gene perturbation associations by differential expression of gene A following perturbation of gene B
Measurement: gene expression by RNA-seq

G protein-coupled receptor 162 (NCBI Entrez Gene Database, 27239)

Increased expression (202):
FLT3, CRB1, TSGA13, GFRA3, TNNI2, ZNF467, HES7, KRT23, SH2D6, GJB4, NANOS3, NANOS2, RNF17, TMEM225, TNFRSF13B, DNAJC5B, ASB15, SLC5A7, WDR87, CTRC, CELF6, TKTL1, PLCH2, ACVRL1, OCSTAMP,
TCP11, LGI1, COPZ2, ADAT3, C1GALT1C1L, TAS2R10, TAS2R19, CD68, ACTL7A, PRL, LILRB4, RFPL3, ANKRD34A, OR13D1, BIRC3, CA4, ADAMTSL5, C1orf141, PTGS2, CFHR3, CIROZ, CCN6, FYB1, ANGPTL8, CCDC9B,
CES4A, ROPN1L, VN1R2, ACER1, TMIGD1, GPRASP3, CCN4, H2BK1, CTXND1, LY6L, UBE2L5, CFAP107, DIPK1C, PCARE, RTL5, RTL9, KRT80, SLC2A5, F8A2, IL5, OR51B5, C5orf52, MTNR1B, NKX2-5, FOXD1,
IL12RB1, OR2A2, GZMM, SLAMF7, ADRB3, MYPN, ABCA9, ABCA8, OSTN, MOV10L1, UTS2, TACR2, TBX3, GPR4, MRC1, IDI2, TG, ADGRF5, VTCN1, CHRM4, PATE2, RNF224, LRRC74A, TRPM8, TSLP,
TTC36, TGM3, TPPP3, FADS6, PLA2G12B, KRT17, DYTN, LRCOL1, CH25H, OR4D1, FOSB, ANKRD62, TCF21, OXGR1, CEBPE, CSTA, CST1, WFDC1, RBBP8NL, SLC6A17, TBX1, UTS2R, CPO, TMEM132C, PRR29,
CHRNB2, PODNL1, LDHC, IL9R, ARL13A, RPEL1, DRC1, CFB, ITGAD, CACNG3, CYP4F22, TCN1, IHH, CPN2, DRD5, TM4SF19, FBXO40, SAMD5, C1orf185, NLRP6, ASCL1, FGF7, NAA35, CDH20, COCH,
DNAH5, BCAS1, ABCC3, UCHL5, BOLL, ADAM20, SERPINB4, DCAF4L1, LGR5, EPHA5, CPLX1, SCCPDH, NKIRAS2, ETV4, POU3F1, CR1, RRM2B, GART, SPRED3, YAP1, SOX5, TNFAIP8L2-SCNM1, COPRS, KLRB1, TULP4,
PVRIG, HKDC1, IL17C, TDRD12, ARMC5, RSPH6A, TMEM229A, PPP2CA, PMS2, NFE2, BIRC6, GVQW3, ALDH1L2, PHF13, ZNF516, EIF2D, KCNMB3, CSTF2, ANGPTL2, ZC3H15, ZNF706, LMBRD2, CEP95, PSMD8, TBC1D14,
KATNAL2, DYNC2I2

Decreased expression (97):
- H3C13 (H3 clustered histone 13)
- CACNG1 (calcium voltage-gated channel auxiliary subunit gamma 1)
- RPL3L (ribosomal protein L3 like)
- KCNE1 (potassium voltage-gated channel subfamily E regulatory subunit 1)
- SPRR2F (small proline rich protein 2F)
- COL15A1 (collagen type XV alpha 1 chain)
- TRAF3IP3 (TRAF3 interacting protein 3)
- SLCO1C1 (solute carrier organic anion transporter family member 1C1)
- TBC1D28 (TBC1 domain family member 28)
- KMO (kynurenine 3-monooxygenase)
- GNG8 (G protein subunit gamma 8)
- KCNK4 (potassium two pore domain channel subfamily K member 4)
- ASMT (acetylserotonin O-methyltransferase)
- GRXCR2 (glutaredoxin and cysteine rich domain containing 2)
- RAMACL (RNA guanine-7 methyltransferase activating subunit like)
- CPHXL (cytoplasmic polyadenylated homeobox like)
- TAFA3 (TAFA chemokine like family member 3)
- MINAR2 (membrane integral NOTCH2 associated receptor 2)
- VEGFD (vascular endothelial growth factor D)
- GCSAM (germinal center associated signaling and motility)
- ZAR1L (zygote arrest 1 like)
- NOTCH2NLB (notch 2 N-terminal like B)
- FGF23 (fibroblast growth factor 23)
- CX3CL1 (C-X3-C motif chemokine ligand 1)
- BTK (Bruton tyrosine kinase)
- CNTF (ciliary neurotrophic factor)
- PIH1D2 (PIH1 domain containing 2)
- TEX29 (testis expressed 29)
- C22orf31 (chromosome 22 open reading frame 31)
- CLEC4C (C-type lectin domain family 4 member C)
- SMPD1 (sphingomyelin phosphodiesterase 1)
- ZFP92 (ZFP92 zinc finger protein)
- ESPNL (espin like)
- ZCCHC12 (zinc finger CCHC-type containing 12)
- GPR150 (G protein-coupled receptor 150)
- INSM1 (INSM transcriptional repressor 1)
- ITGAM (integrin subunit alpha M)
- SLC25A34 (solute carrier family 25 member 34)
- CDH22 (cadherin 22)
- KLHL41 (kelch like family member 41)
- CALHM2 (calcium homeostasis modulator family member 2)
- GAB3 (GRB2 associated binding protein 3)
- FKTN (fukutin)
- RNF215 (ring finger protein 215)
- CCDC78 (coiled-coil domain containing 78)
- LGALS9 (galectin 9)
- MLST8 (MTOR associated protein MLST8)
- ZSCAN31 (zinc finger and SCAN domain containing 31)
- P4HTM (prolyl 4-hydroxylase, transmembrane)
- MRPL58 (mitochondrial ribosomal protein L58)
- ARHGAP19 (Rho GTPase activating protein 19)
- AGTPBP1 (ATP/GTP binding carboxypeptidase 1)
- MAGEE1 (MAGE family member E1)
- VMA21 (vacuolar ATPase assembly factor VMA21)
- ANKRD65 (ankyrin repeat domain 65)
- G0S2 (G0/G1 switch 2)
- ZNF597 (zinc finger protein 597)
- TBX6 (T-box transcription factor 6)
- LYST (lysosomal trafficking regulator)
- DUSP10 (dual specificity phosphatase 10)
- ZFP3 (ZFP3 zinc finger protein)
- PRSS50 (serine protease 50)
- VWF (von Willebrand factor)
- GIP (gastric inhibitory polypeptide)
- TSPAN16 (tetraspanin 16)
- ARSI (arylsulfatase family member I)
- DNAH1 (dynein axonemal heavy chain 1)
- LPAR5 (lysophosphatidic acid receptor 5)
- CDH1 (cadherin 1)
- LMF1 (lipase maturation factor 1)
- PSMD11 (proteasome 26S subunit, non-ATPase 11)
- CHPT1 (choline phosphotransferase 1)
- A1CF (APOBEC1 complementation factor)
- CD160 (CD160 molecule)
- ANAPC2 (anaphase promoting complex subunit 2)
- MDM4 (MDM4 regulator of p53)
- FAF1 (Fas associated factor 1)
- ZNF747 (zinc finger protein 747)
- PCCB (propionyl-CoA carboxylase subunit beta)
- DSE (dermatan sulfate epimerase)
- MSTO1 (misato mitochondrial distribution and morphology regulator 1)
- KCNJ3 (potassium inwardly rectifying channel subfamily J member 3)
- PTCHD1 (patched domain containing 1)
- AMPD2 (adenosine monophosphate deaminase 2)
- KIF13B (kinesin family member 13B)
- RNASEH2B (ribonuclease H2 subunit B)
- ARPC5 (actin related protein 2/3 complex subunit 5)
- GPC5 (glypican 5)
- NAT10 (N-acetyltransferase 10)
- ATP5F1B (ATP synthase F1 subunit beta)
- GOLGA7 (golgin A7)
- TP53RK (TP53 regulating kinase)
- MTARC2 (mitochondrial amidoxime reducing component 2)
- NHLRC3 (NHL repeat containing 3)
- HHIP (hedgehog interacting protein)
- ZNF221 (zinc finger protein 221)
- ISY1 (ISY1 spliceosome associated protein)
